Gene set: Sonidegib_SW 900
Species: Homo sapiens
Database: Harmonizome dataset Tahoe Therapeutics Tahoe 100M Perturbation Atlas
Description: Sonidegib perturbation in SW 900 cell line (Tahoe Therapeutics)
Set type: drug perturbation
Association: gene-drug perturbation associations by differential expression of gene following drug perturbation
Measurement: gene expression by RNA-seq

Increased expression (100):
- TRIO (trio Rho guanine nucleotide exchange factor)
- GBE1 (1,4-alpha-glucan branching enzyme 1)
- STC2 (stanniocalcin 2)
- MYH9 (myosin heavy chain 9)
- HSP90AB1 (heat shock protein 90 alpha family class B member 1)
- FNDC3B (fibronectin type III domain containing 3B)
- HSP90B1 (heat shock protein 90 beta family member 1)
- P4HB (prolyl 4-hydroxylase subunit beta)
- PLOD2 (procollagen-lysine,2-oxoglutarate 5-dioxygenase 2)
- SFTPA2 (surfactant protein A2)
- CALR (calreticulin)
- SPTBN1 (spectrin beta, non-erythrocytic 1)
- PKM (pyruvate kinase M1/2)
- CD109 (CD109 molecule)
- HIVEP2 (HIVEP zinc finger 2)
- SQSTM1 (sequestosome 1)
- HSPA5 (heat shock protein family A (Hsp70) member 5)
- EXT1 (exostosin glycosyltransferase 1)
- NPM1 (nucleophosmin 1)
- APLP2 (amyloid beta precursor like protein 2)
- ZSWIM6 (zinc finger SWIM-type containing 6)
- FLNA (filamin A)
- AHR (aryl hydrocarbon receptor)
- NAMPT (nicotinamide phosphoribosyltransferase)
- LOC112694756 (uncharaterized LOC112694756)
- PPP1R15A (protein phosphatase 1 regulatory subunit 15A)
- FAT1 (FAT atypical cadherin 1)
- UBC (ubiquitin C)
- ENO1 (enolase 1)
- NR3C1 (nuclear receptor subfamily 3 group C member 1)
- DST (dystonin)
- CTBP2 (C-terminal binding protein 2)
- SLC6A6 (solute carrier family 6 member 6)
- KCNMA1 (potassium calcium-activated channel subfamily M alpha 1)
- ITGA2 (integrin subunit alpha 2)
- RPS12 (ribosomal protein S12)
- SLC5A3 (solute carrier family 5 member 3)
- ERRFI1 (ERBB receptor feedback inhibitor 1)
- HDLBP (high density lipoprotein binding protein)
- FAM13A (family with sequence similarity 13 member A)
- EFNA5 (ephrin A5)
- ANKRD11 (ankyrin repeat domain 11)
- PLEC (plectin)
- SRRM2 (serine/arginine repetitive matrix 2)
- COPA (coat protein complex I subunit alpha)
- MACF1 (microtubule actin crosslinking factor 1)
- ERO1A (endoplasmic reticulum oxidoreductase 1 alpha)
- CDH11 (cadherin 11)
- RICTOR (RPTOR independent companion of MTOR complex 2)
- HPS3 (HPS3 biogenesis of lysosomal organelles complex 2 subunit 1)
- ESYT2 (extended synaptotagmin 2)
- RACK1 (receptor for activated C kinase 1)
- HMGA2 (high mobility group AT-hook 2)
- CANX (calnexin)
- TPM3 (tropomyosin 3)
- ABL2 (ABL proto-oncogene 2, non-receptor tyrosine kinase)
- P4HA1 (prolyl 4-hydroxylase subunit alpha 1)
- SHB (SH2 domain containing adaptor protein B)
- LAMC1 (laminin subunit gamma 1)
- CRIM1 (cysteine rich transmembrane BMP regulator 1)
- HERC4 (HECT and RLD domain containing E3 ubiquitin protein ligase 4)
- PTK2 (protein tyrosine kinase 2)
- GRB10 (growth factor receptor bound protein 10)
- BIRC6 (baculoviral IAP repeat containing 6)
- DOCK5 (dedicator of cytokinesis 5)
- TIPARP (TCDD inducible poly(ADP-ribose) polymerase)
- TOP1 (DNA topoisomerase I)
- UBR4 (ubiquitin protein ligase E3 component n-recognin 4)
- ARRDC3 (arrestin domain containing 3)
- MGAT5 (alpha-1,6-mannosylglycoprotein 6-beta-N-acetylglucosaminyltransferase)
- PDIA4 (protein disulfide isomerase family A member 4)
- HILPDA (hypoxia inducible lipid droplet associated)
- AKAP12 (A-kinase anchoring protein 12)
- EEF2 (eukaryotic translation elongation factor 2)
- SEC23A (SEC23 homolog A, COPII component)
- WDR45B (WD repeat domain 45B)
- AGAP1 (ArfGAP with GTPase domain, ankyrin repeat and PH domain 1)
- ZC3H11A (zinc finger CCCH-type containing 11A)
- TBC1D22A (TBC1 domain family member 22A)
- MRPS6 (mitochondrial ribosomal protein S6)
- EGFR (epidermal growth factor receptor)
- VEGFA (vascular endothelial growth factor A)
- NDRG1 (N-myc downstream regulated 1)
- INSIG2 (insulin induced gene 2)
- PABPC1 (poly(A) binding protein cytoplasmic 1)
- POLR2A (RNA polymerase II subunit A)
- KLC1 (kinesin light chain 1)
- LIMCH1 (LIM and calponin homology domains 1)
- RPL3 (ribosomal protein L3)
- ZCCHC7 (zinc finger CCHC-type containing 7)
- DYNC1H1 (dynein cytoplasmic 1 heavy chain 1)
- MAP4K4 (mitogen-activated protein kinase kinase kinase kinase 4)
- USP34 (ubiquitin specific peptidase 34)
- ACTN4 (actinin alpha 4)
- GPC6 (glypican 6)
- SUCO (SUN domain containing ossification factor)
- EEF1G (eukaryotic translation elongation factor 1 gamma)
- SOD2 (superoxide dismutase 2)
- SLC38A2 (solute carrier family 38 member 2)
- AHNAK (AHNAK nucleoprotein)

Decreased expression (100):
CYP1B1, TMSB10, MT2A, RPL35A, PTMA, S100A6, RPLP1, HMGA1, RPL34, IFI27, RPL9, TMEM263, RPS21, EGR1, HIF1A, FTH1, HLA-B, HMGB1, IER3, UQCRB, RPS24, NUCKS1, RPS19, VIM, STAT1,
ZC3HAV1, RPL12, LGALS1, RPS28, IFI16, ACTG1, RPS20, CALM2, MT1X, POTEF, S100A9, RPL11, ARL6IP1, CD55, ZFP36L1, SOX4, KLHL5, TOP2A, RPL23, PIM3, IFIH1, CBX3, LY6E, TOMM7, TXNDC17,
NCOA7, B2M, VCL, RPLP0, GNAS, SLC25A36, TUBB, IRF2BP2, SERF2, FTL, RPL28, NRG1, UBE2K, RIGI, ATP5MK, RNASEH2A, CNRIP1, RPL38, TFPI2, ATP5F1E, RPS6, RAB7A, COXFA4, CENPF, LAMTOR5,
NTN4, GTSE1, RPL31, RPS14, PELO, MYL12A, SYF2, SP100, CENPE, RPS16, KHDRBS1, FAF1, RPL36A, RPL27A, OASL, SCLT1, UBL5, SEPTIN7, RAD21, ARPC5, GNB2, ANKUB1, PLAUR, SMURF1, SCD
